AA-67-JI21_1uM
Homo sapiens, Harmonizome dataset NIBR DRUG-seq U2OS MoA Box Gene Expression Profiles

Dose=1uM, Tryptamine (Novartis, 1150)

Link: https://pubchem.ncbi.nlm.nih.gov/compound/1150
Set type: drug perturbation
Association: gene-drug perturbation associations by differential expression of gene following drug perturbation
Measurement: gene expression by RNA-seq

Increased expression (8):
UBA52, CDC20, PPDPF, MYL2, VAPA, GSTP1, SLC6A3, MORF4L2

Decreased expression (31):
PPM1J, DSN1, PEX10, SOWAHC, ERFE, PHF10, IER5, FAM91A1, CHST6, PDCD6IP, CMTM3, TOR4A, ASCC1, GPR107, FBXO10, SLC4A11, ARID3B, TRPV4, ANKS1A, RNF25, COPS7A, NR6A1, UHRF1, JMJD4, RAP1B,
DAND5, GGH, GNAI3, ANAPC11, SLC29A3, TP53RK
